# GSE182181 1 V 0 RICOLINOSTAT HUMAN

Organism: Homo sapiens
Source: Enrichr library RummaGEO DrugPerturbations 2025
Set type: genes differentially expressed after treatment with a drug or compound
Resource: https://rummageo.com/

Up-regulated or higher (1699):
A1BG, A3GALT2, AAMDC, AASS, ABCA3, ABCB1, ABCB11, ABCC5, ABCF3, ABHD17A, ABHD4, ABL2, ABTB1, ACBD4, ACER3, ACO1, ACP6, ACSF2, ACSF3, ACSL3, ACSL4, ACSM3, ACTL8, ADA, ADAM15,
ADAM28, ADAT3, ADCY6, ADCYAP1, ADD3, ADGRA2, ADGRB2, ADGRL1, ADGRL4, ADIPOR1, ADRB2, ADSS1, AGAP1, AGAP3, AGFG2, AIG1, AK1, AK5, AKAP12, AKAP4, AKR1B1, AKT3, ALAD, ALAS2, ALDH18A1,
ALDH1A1, ALDH6A1, ALDH7A1, ALDH8A1, ALKBH1, ALOX5, ALPK1, AMDHD2, AMFR, AMHR2, AMIGO2, AMOT, AMOTL1, AMPD2, ANG, ANKRD10, ANKRD13B, ANKRD28, ANKRD42, ANKRD6, ANO8, ANXA1, ANXA2, ANXA4, ANXA5,
ANXA6, AP1AR, AP1B1, AP2A1, AP3D1, AP5Z1, APBB1, APBB2, APLP1, APP, ARAP1, ARF3, ARFGAP1, ARFRP1, ARHGAP18, ARHGAP5, ARHGEF17, ARHGEF25, ARHGEF40, ARHGEF9, ARIH1, ARL2, ARL3, ARL4A, ARL6IP6,
ARL8A, ARMCX1, ARMCX3, ARRB2, ARRDC4, ARSA, ART4, ASAH1, ASAP3, ASMTL, ASPHD1, ASPHD2, ASPNAT, ATF6, ATG2A, ATOH1, ATP10A, ATP13A2, ATP1A4, ATP1B3, ATP2A1, ATP6AP1, ATP6V0A1, ATP6V0C, ATP6V0E2,
ATP6V1C1, ATP6V1F, ATP6V1H, ATP8B2, ATXN1, AUH, AUTS2, AZIN2, B3GAT1, B4GALNT4, BAALC, BACE2, BAD, BAX, BBS2, BBS4, BBS9, BCAM, BCAS4, BCKDHB, BCL11A, BCORL1, BCR, BDH2, BEND4,
BEND5, BEX3, BEX4, BEX5, BHLHE40, BIN1, BLVRA, BLVRB, BMAL1, BMERB1, BMP2K, BMS1, BNC2, BNIP3L, BOLA2B, BORCS6, BRCC3, BRD3, BRD3OS, BSPRY, BST2, BTK, BTN2A2, BTN3A2, C11orf21,
C12orf75, C15orf40, C1D, C1orf122, C1orf21, C1orf35, C20orf96, C21orf58, C3orf18, C6orf89, C8orf58, CA2, CACNA2D1, CACNA2D3, CACNB1, CACNB3, CALB1, CALB2, CALCOCO1, CAMK2G, CAMLG, CAMSAP2, CARD19, CARMIL3, CASKIN2,
CASP7, CAVIN1, CAVIN2, CBR1, CBX1, CBX2, CBX6, CC2D1A, CCDC106, CCDC124, CCDC154, CCDC169, CCDC169-SOHLH2, CCDC181, CCDC184, CCDC191, CCDC85B, CCL2, CCM2L, CCNA1, CCNB1IP1, CCNC, CCND2, CCNL2, CCNYL1,
CCR1, CCR2, CCR7, CCRL2, CD109, CD33, CD34, CD38, CD40, CD46, CD48, CD59, CD63, CD68, CD70, CD82, CDC37, CDC37L1, CDC42BPB, CDC42SE2, CDCA7, CDK18, CDKN2A, CDPF1, CDR2L,
CEBPA, CEMIP, CEP126, CEP63, CERCAM, CERS4, CETN2, CFAP119, CFAP161, CFAP36, CFAP68, CGN, CGREF1, CGRRF1, CHD4, CHMP1B, CHMP4B, CHPF, CHPT1, CHRDL1, CHRM2, CHRNA3, CHST7, CIB1, CIITA,
CITED2, CKAP4, CKB, CKLF, CLBA1, CLCN7, CLDN10, CLDN11, CLDND1, CLSTN1, CMA1, CMTR1, CNBP, CNDP2, CNIH1, CNIH4, CNN3, CNRIP1, COG2, COL24A1, COL4A5, COMMD9, COPA, COPB2, COPZ2,
COQ8B, CORO7-PAM16, COX14, COX7A2L, CPA4, CPEB2, CPNE8, CPPED1, CPSF3, CRBN, CREB3L4, CREBL2, CRIPTO, CROCC, CRTAP, CRY1, CRYL1, CRYZ, CSF2RB, CSGALNACT2, CSNK2A2, CSTPP1, CTBP1, CTNNBL1, CTNS,
CTR9, CTSA, CTSD, CTSF, CTTNBP2NL, CUEDC1, CYB5A, CYB5R1, CYB5R3, CYB5R5, CYBC1, CYBRD1, CYFIP1, CYFIP2, CYP1B1, CYP2S1, CYP2U1, CYP4F22, CYRIA, CYSTM1, DACT3, DAD1, DAPK2, DAPK3, DBI,
DBNDD2, DCAF5, DCTN1, DCTN2, DCUN1D3, DCUN1D4, DCUN1D5, DDA1, DDN, DDX24, DDX41, DEDD2, DEF8, DENND11, DENND2D, DENND5B, DGCR6L, DGKA, DHRS7, DHRS9, DHTKD1, DHX40, DHX57, DIPK1A, DIPK1B,
DLG5, DMRTA1, DNAAF10, DNAAF5, DNAH8, DNAI1, DNAJB5, DNAJC1, DNAJC10, DNAJC12, DNAJC18, DNASE2, DNHD1, DNTTIP1, DOCK3, DOCK6, DOCK9, DOK1, DOK7, DPCD, DPH5, DPM2, DPP4, DPY19L4, DPYD,
DRAM1, DSG2, DST, DTNBP1, DTX1, DUSP10, DUSP4, DVL2, DYM, DYNLT3, DYNLT5, DYRK3, DZIP1, EDA, EDARADD, EDEM2, EDF1, EEF1G, EEF2, EEFSEC, EGLN1, EHD3, EIF3E, EIF3G, EIF3M,
EIF4B, EIF4E3, EIF4EBP1, EIF5A2, EIF5B, ELAC2, ELAPOR2, ELMO2, ELOB, ELOF1, EMC7, EMILIN2, EML2, ENGASE, ENKD1, ENO2, ENPP5, ENTHD1, EPB41L1, EPB41L2, EPHB4, EPN1, EPOP, EPOR, ERC2,
ERCC5, EREG, ERG, ERGIC1, ERI1, ESAM, ETHE1, ETV4, ETV5, EVI5L, EXOC4, EXOC6B, EXT2, EYA3, EZH1, F11R, F2RL1, F8, FADS2, FAM114A1, FAM117A, FAM117B, FAM131A, FAM131B, FAM171A2,
FAM171B, FAM229A, FAM229B, FAM241A, FAM50A, FAM53C, FANK1, FARSA, FBL, FBXL15, FBXL20, FBXW7, FCGR1A, FERMT1, FERMT2, FGFR1, FGFRL1, FILIP1L, FIS1, FKBP1A, FKBP4, FKBP5, FLII, FLOT1, FLYWCH1,
FNIP2, FOXC1, FOXO1, FOXRED1, FTH1, FUOM, FXYD5, FXYD7, FZD1, FZD2, GAA, GABARAP, GABARAPL2, GABBR1, GAD1, GAL3ST4, GALC, GALE, GALNT14, GALNT3, GAMT, GARRE1, GARS1, GAS7, GATA2,
GBP2, GCAT, GCNT4, GDF15, GDI1, GDPGP1, GET4, GFI1, GFI1B, GFM1, GGA1, GGACT, GGTA1, GIGYF1, GINM1, GIPC1, GIPR, GIT1, GJA4, GKN1, GLI4, GLMP, GLRX3, GLS2, GLT8D1,
GLUL, GM2A, GMCL1, GMPR, GMPR2, GNA11, GNA12, GNAI1, GNAS, GNB1L, GNB5, GNG11, GNG14, GNL1, GNPTAB, GNPTG, GNS, GOLGA4, GOLGA6L4, GON7, GPAT4, GPC2, GPNMB, GPR12, GPR161,
GPR173, GPR176, GPR4, GPR65, GPT2, GRHPR, GRIK5, GRINA, GRN, GSDMB, GSDME, GSTA4, GSTT2, GTF2F1, GTF3C5, GTPBP3, H1-0, H2AJ, H4C15, HABP4, HACD3, HADHA, HADHB, HAGH, HAGHL,
HAPLN3, HAPLN4, HBE1, HBG2, HBP1, HBS1L, HCK, HDAC3, HDDC3, HDGFL2, HDHD3, HECTD3, HEG1, HEMGN, HEMK1, HERC1, HEXIM1, HEXIM2, HHEX, HINFP, HINT2, HIP1R, HLA-DMA, HLA-DPA1, HLA-DRB3,
HMGA1, HMGA2, HMGN5, HMOX1, HNRNPCL4, HOMEZ, HOXA10, HOXA7, HOXA9, HOXB3, HOXB5, HPS4, HRH4, HROB, HS6ST1, HSD17B14, HSD17B8, HSF1, HSPA2, HSPB1, HTRA2, HYAL2, HYAL3, HYKK, ICAM4,
ID2, IDH1, IFI16, IFI27L2, IFIT1, IFIT2, IFT140, IFT172, IFT38, IFT54, IFT57, IFT80, IFT81, IFTAP, IGBP1, IGF2BP2, IGLL1, IKBKB, IL18, IL1B, IMPA2, ING4, INO80B, INSR, INTS10,
IPO9, IQCJ-SCHIP1, IQCN, IRGQ, IRS1, ISCU, ISL2, ISYNA1, ITGA1, ITGA2, ITGA6, ITGA7, ITGB1BP1, ITM2B, ITM2C, ITPR1, JADE3, JAKMIP2, JAM3, JCHAIN, JMY, JPH4, JUN, KALRN, KATNB1,
KCNAB1, KCNH8, KCNK6, KCNN4, KCTD17, KDELR1, KDM1A, KDSR, KHSRP, KIF13B, KIF1C, KIF5A, KIFC2, KIT, KLC1, KLC3, KLF1, KLF12, KLF7, KLHDC8B, KLHL13, KLHL24, KLHL26, KLHL5, KLHL7,
KLRG1, KMT5C, KRABD2, KREMEN1, KRT72, KRT73, KRT77, KRTCAP2, LAMC1, LAPTM4A, LASP1, LCAT, LCMT1, LDAF1, LDB2, LDHD, LDOC1, LEF1, LENG8, LENG9, LEO1, LEPROT, LETMD1, LIF, LIMK1,
LIPE, LITAF, LLGL1, LMAN1, LMBR1, LMBR1L, LMO4, LNX1, LOC102724560, LPCAT3, LPXN, LRCH1, LRCH2, LRCH4, LRFN3, LRRC10B, LRRC20, LRRCC1, LRSAM1, LSM8, LTA4H, LTBP3, LTBP4, LURAP1, LY75-CD302,
LZTS2, M6PR, MACC1, MAF1, MAGED1, MAGED2, MAGED4, MAGEF1, MAGI3, MAML2, MAN2B1, MAN2C1, MAOB, MAP10, MAP1S, MAP3K1, MAP3K10, MAP3K12, MAP3K21, MAP3K3, MAP3K6, MAP4, MAP4K2, MAP7, MAP7D3,
MAP9, MAPKAPK2, MAPKAPK5, MAPRE3, MARCHF2, MARCHF8, MARCHF9, MARK4, MAS1L, MAT2A, MATCAP2, MAX, MCC, MCFD2, MCM3, MCOLN1, MCRIP2, MED15, MED19, MED23, MED25, MEGF8, MEIS2, MEIS3, MELTF,
MEN1, MERTK, MESD, MEST, METAP1, METTL9, MEX3D, MFAP1, MFF, MFGE8, MFNG, MGST3, MIB2, MICA, MICAL1, MICU1, MICU3, MID1IP1, MIIP, MIMS2, MISP3, MITF, MLLT11, MLLT3, MLLT6,
MMP16, MMS19, MMUT, MOAP1, MOB3B, MOGS, MORC4, MORF4L2, MPIG6B, MPST, MPV17, MPV17L2, MPZ, MPZL1, MRPL13, MRPL32, MRPL37, MRPL4, MRPL41, MRPL55, MRPS30, MRPS34, MS4A2, MSANTD2, MSN,
MSRB3, MTCH1, MTERF2, MTFR1, MTHFD2, MTMR14, MUSK, MUTYH, MVB12A, MVP, MXD4, MXI1, MXRA7, MYB, MYC, MYCBP2, MYCN, MYH10, MYL4, MYL5, MYL6B, MYO10, MYO18A, MYO1B, MYO1E,
MYO1G, MYOM3, MZT2A, NAA30, NAA40, NAA80, NABP1, NAGK, NANS, NAPSA, NARS2, NAT8, NAT9, NATD1, NAV1, NBEA, NBPF14, NCAPG, NCDN, NCKAP1, NCKAP5L, NDFIP1, NDST2, NDUFC2, NDUFS6,
NDUFV1, NECAB1, NECTIN2, NEDD4L, NEDD8, NEFH, NEK9, NELFE, NES, NEUROG1, NFASC, NFATC4, NFE2, NHERF1, NIBAN2, NICN1, NIPSNAP1, NKIRAS2, NLE1, NLGN2, NME4, NME5, NME7, NOA1, NOB1,
NOG, NOL7, NOLC1, NONO, NOP53, NOP56, NOTCH2NLB, NPAS1, NPC1, NPDC1, NPEPL1, NPEPPS, NPHP4, NPRL3, NR6A1, NRBP2, NREP, NRG1, NRIP1, NRIP3, NRSN2, NRXN2, NSFL1C, NTAN1, NUDC,
NUDCD1, NUDT11, NUDT21, NUDT22, NUDT7, NUMB, NUP43, NUP93, NYNRIN, OAF, OAT, OGFOD1, OLIG2, OPTN, OR10G4, OR8G3, ORMDL1, ORMDL3, OSBP, OSBPL1A, OTUD5, OTUD7B, OTULINL, OXA1L, OXLD1,
P2RX7, P3H3, P4HTM, PABPN1, PACS2, PACSIN3, PAFAH1B2, PAG1, PAIP2, PARD6B, PARP1, PARS2, PATL1, PAWR, PBX1, PBX3, PBXIP1, PCBP4, PCCA, PCED1B, PCGF2, PCMTD2, PCNX2, PCSK1N, PCYT1B,
PCYT2, PDCD4, PDCD6, PDE4DIP, PDE6B, PDE8A, PDGFRB, PDK2, PEA15, PEG10, PELI2, PELI3, PERP, PEX11B, PEX3, PF4, PFDN6, PFKM, PGAP6, PGBD1, PGBD5, PGLS, PGM2L1, PGPEP1, PGRMC2,
PHB2, PHGDH, PHOSPHO2, PHYH, PI4K2A, PICALM, PIK3C2B, PIK3IP1, PINK1, PITPNA, PITPNM1, PKIA, PKIG, PKM, PLA2G4A, PLAG1, PLAT, PLCB3, PLCB4, PLCD1, PLCG1, PLCL1, PLEKHA1, PLEKHA8, PLEKHH1,
PLEKHH3, PLOD2, PLPPR2, PLPPR3, PLS3, PLSCR4, PLXNA1, PML, PMM1, PNKD, PNMA6A, PNPLA6, POLD2, POLR1B, POLR2B, POLR2E, POLR2I, POLR2J3, POLR2K, POMT2, PPA1, PPARD, PPHLN1, PPIC, PPIL4,
PPM1J, PPM1N, PPP1R12C, PPP1R13L, PPP1R14A, PPP1R16A, PPP1R26, PPP1R37, PPP1R3B, PPP2R2D, PPP2R3A, PPP3CA, PPP4C, PPP4R1, PPP6R1, PPT2, PRAF2, PRDM1, PRDX1, PRKAB1, PRKAB2, PRKCA, PRKCB, PRKCSH, PRLR,
PRMT2IP, PROCR, PRPF31, PRPF40B, PRXL2A, PRXL2B, PSMB5, PSMB9, PSME3, PTDSS1, PTGES3L-AARSD1, PTGR1, PTK2, PTPN13, PTPRK, PTRH1, PTTG1IP, PURA, PXDN, PYGL, QDPR, QPRT, R3HCC1, RAB11FIP5, RAB13,
RAB20, RAB21, RAB24, RAB29, RAB31, RAB34, RAB37, RAB39B, RAB6B, RAB7A, RABAC1, RACK1, RAD51B, RAG1, RALB, RALY, RANBP10, RASAL2, RASGRP3, RBFOX2, RBM41, RBM42, RBMS2, RCAN1, RCN3,
REC8, RECQL, REEP5, REM1, RENBP, REPIN1, RETREG1, REXO2, REXO4, RFC2, RFTN1, RFX4, RGS18, RGS2, RGS20, RGS9BP, RHEBL1, RHEX, RHOC, RHOQ, RHPN1, RIMKLB, RIMS2, RIMS3, RING1,
RINT1, RIPOR1, RNF138, RNF141, RNF157, RNF185, RNF31, ROBO1, ROBO3, RORA, RPGRIP1L, RPL13A, RPL19, RPL23, RPL28, RPL35, RPL36A, RPP25, RPS11, RPS19, RPS19BP1, RPS6KA4, RRAGD, RRAS, RRBP1,
RSAD2, RSU1, RTF1, RTL5, RTL8C, RTN4, RTN4RL2, RTRAF, RUNX2, RUSC2, S100A10, S100A6, S1PR1, SAFB, SALL2, SAMD9L, SAMSN1, SARAF, SARS1, SATB1, SATB2, SCAMP5, SCARF1, SCD, SCD5,
SCIN, SCO1, SCRIB, SCRN1, SCRN2, SDAD1, SDC3, SDCBP, SDSL, SEC14L3, SEC31B, SELENOO, SELENOP, SELL, SEMA4A, SEMA7A, SEPTIN2, SERINC3, SERPINB1, SERPINB6, SERPING1, SERTAD2, SESN2, SETD3, SETD7,
SEZ6L2, SF3B4, SF3B5, SFTPA2, SGIP1, SGSM2, SGTB, SH2D3A, SH3BGRL3, SH3GLB1, SH3PXD2B, SHANK3, SHARPIN, SHB, SHFL, SHISA7, SHKBP1, SHMT2, SHOC2, SIAE, SIAH1, SIGLEC12, SIGLEC14, SIGLEC5, SIL1,
SIRT6, SKAP1, SLAIN1, SLAMF7, SLC11A2, SLC12A4, SLC12A9, SLC17A7, SLC17A9, SLC18A2, SLC23A1, SLC25A23, SLC25A24, SLC25A29, SLC25A39, SLC25A42, SLC25A6, SLC27A1, SLC29A1, SLC29A2, SLC2A6, SLC2A8, SLC30A1, SLC30A4, SLC30A6,
SLC33A2, SLC35A3, SLC35B2, SLC35D1, SLC35G2, SLC38A1, SLC38A12, SLC38A6, SLC38A7, SLC38A9, SLC39A1, SLC39A14, SLC40A1, SLC44A1, SLC44A2, SLC45A3, SLC46A3, SLC48A1, SLC4A2, SLC52A2, SLC71A2, SLC8A3, SLC8B1, SLC9A7, SLC9D1,
SLCO2B1, SLFN11, SLPI, SMAD3, SMARCD3, SMIM12, SMIM14, SMIM24, SMIM29, SMIM3, SMOX, SNCA, SND1, SNPH, SNRPN, SNTA1, SNX1, SNX29, SNX5, SOS1, SOSTDC1, SOX12, SOX13, SOX4, SPACA3,
SPACA6, SPACA9, SPAG16, SPARC, SPART, SPATA17, SPATA6, SPATA7, SPATS1, SPCS1, SPDYE2, SPINK2, SPIRE1, SPMIP1, SPRED1, SPRYD7, SPSB2, SPSB3, SPTA1, SRD5A1, SREBF1, SRI, SRP14, SSBP3, SSR3,
ST13, ST3GAL4, ST6GAL1, STARD10, STARD3NL, STARD8, STAT2, STAT4, STAT5A, STK25, STK36, STK38, STRIP2, STT3A, STUB1, STX16, STX2, STX3, STX6, STXBP1, STXBP6, SULT1A1, SUMF1, SUOX, SUPT20H,
SV2A, SVIP, SWAP70, SYF2, SYMPK, SYP, SYPL1, SYT12, SYT3, SYT5, TAFAZZIN, TAGLN2, TASP1, TAX1BP3, TBC1D10A, TBC1D10B, TBC1D12, TBC1D15, TBC1D16, TBC1D2, TBC1D22B, TCEA2, TCEAL4, TCEAL5, TCEAL6,
TCEAL9, TCIRG1, TCN1, TCTA, TCTN2, TDRKH, TECPR1, TFG, THAP4, THBS3, THEM6, THRA, TIAM1, TIMM13, TIMM8A, TIMMDC1, TIMP3, TIPARP, TJP1, TJP2, TLCD2, TLCD5, TLE3, TLE4, TM4SF1,
TM9SF4, TMBIM1, TMEM107, TMEM109, TMEM123, TMEM132E, TMEM135, TMEM147, TMEM150C, TMEM160, TMEM170B, TMEM200A, TMEM201, TMEM205, TMEM231, TMEM233, TMEM237, TMEM243, TMEM255B, TMEM256, TMEM263, TMEM53, TMEM54, TMEM60, TMEM63C,
TMEM67, TMEM74B, TMEM86A, TMEM8B, TMEM9, TMEM98, TMIGD2, TMT1A, TMUB1, TNFRSF10B, TNFRSF14, TNFRSF8, TNFSF9, TNK2, TNNI3, TNNT1, TNPO2, TOLLIP, TOMM20, TOMM6, TOP2B, TP53I11, TP53I13, TP53RK, TPD52,
TPGS1, TPM4, TPPP, TPRA1, TPRG1L, TPST2, TRAF7, TRAK2, TRAM2, TRAPPC6A, TRDMT1, TRIM22, TRIM3, TRIM46, TRIM5, TRIP10, TRMU, TRO, TRPC1, TRPC4AP, TRPM4, TRPV2, TSBP1, TSC2, TSC22D1,
TSEN54, TSKU, TSPAN13, TSPAN14, TSPAN3, TSPAN4, TSPAN5, TSPAN6, TSPYL5, TSTD1, TTC21A, TTC29, TTC33, TTC7A, TTC8, TTC9, TTLL1, TTLL7, TUBA1A, TUBB4A, TUBB6, TUSC2, TXNDC16, TXNIP, TYRO3,
UACA, UBA52, UBE2D2, UBE2E2, UBE2G2, UBE2L6, UBL4A, UBQLN4, UBTD1, UBXN1, UBXN6, UCHL3, UCK1, UCKL1, UCP2, ULK3, UNC13B, UNC45A, UROD, UROS, USF2, USP39, USP54, UST, VAMP3,
VAMP5, VAMP7, VAT1, VAV3, VCAN, VEGFB, VEPH1, VIM, VKORC1, VMA22, VPS18, VPS35, VPS51, VPS8, VPS9D1, VSIG10L, VSIG4, VWA5A, WARS1, WASF1, WASF3, WBP1, WDR19, WDR31, WDR48,
WDR54, WDR59, WDR7, WIPI1, WSCD1, XPR1, XTBD1, YIF1A, YPEL2, ZBED3, ZBTB18, ZBTB45, ZBTB48, ZC4H2, ZCCHC17, ZDHHC1, ZDHHC11B, ZDHHC24, ZDHHC8, ZDHHC9, ZEB2, ZFAND1, ZFAND3, ZFAND5, ZFHX3,
ZFP36L2, ZFP41, ZFTA, ZFTRAF1, ZFYVE1, ZNF112, ZNF154, ZNF174, ZNF205, ZNF22, ZNF229, ZNF23, ZNF260, ZNF320, ZNF347, ZNF35, ZNF358, ZNF385A, ZNF43, ZNF439, ZNF444, ZNF446, ZNF462, ZNF471, ZNF48,
ZNF486, ZNF497, ZNF503, ZNF560, ZNF577, ZNF580, ZNF581, ZNF589, ZNF595, ZNF598, ZNF606, ZNF664, ZNF677, ZNF70, ZNF706, ZNF717, ZNF737, ZNF827, ZNF83, ZNF862, ZNF90, ZNG1B, ZNRF1, ZSCAN18

Down-regulated or lower (777):
ABCC3, ABLIM1, ACE, ACOT4, ACRBP, ACSL5, ACSS2, ACTG1, ACVR1B, ADAM8, ADAMTS3, ADAMTSL4, ADAP1, ADCY7, ADGRG1, ADI1, ADRA2A, AEBP1, AGTRAP, AHNAK2, AHRR, AIFM2, AKNA, ALDH16A1, ALDH2,
ALDH3B1, ALDOC, AMPD3, ANAPC16, ANKRD35, ANLN, ANXA3, ANXA8L1, APBA2, APLP2, APOBEC3B, APOBEC3C, APOBR, APOC1, APOL4, AQP2, AQP3, ARHGAP19, ARHGAP27, ARHGAP9, ARHGDIB, ARL5B, ARMH1, ARRB1, ARSD,
ASGR2, ASH2L, ATP1B1, ATP8B3, ATXN7L2, AURKA, AVPR1A, AXIN2, AZU1, B3GALNT1, B4GALNT3, BACC1, BAIAP2, BANK1, BCAT1, BDH1, BEGAIN, BFSP1, BIRC3, BIRC5, BNIP3, BPI, BTG2, C1QC, C5AR2,
CACNA1H, CACNA2D2, CALM1, CAMK1D, CAPN12, CAPN2, CAPZA1, CARNMT1, CARNS1, CASC3, CASP3, CASP4, CATSPER1, CBFA2T3, CBX5, CCDC88B, CCDC97, CCL24, CCL3, CCL3L1, CCL4, CCL5, CCNB1, CCNF, CCR6,
CD163L1, CD209, CD24, CD36, CD55, CD69, CD9, CDA, CDC25B, CDC42BPG, CDC42SE1, CDCA2, CDCA5, CDCA8, CDKN2AIP, CEACAM6, CEACAM8, CEMIP2, CENPF, CEP55, CERS2, CFH, CFP, CHD3, CHERP,
CHRNA6, CHST8, CKAP2, CLCF1, CLCN4, CLEC10A, CLEC4C, CMIP, CMKLR1, CMTM5, CNNM1, CNOT6, CNPY3, CNRIP1, CNST, COCH, COL15A1, COL17A1, COL18A1, COL6A3, COL9A2, CORO1A, CORO1B, CORO2A, CPNE2,
CR1, CRCP, CRELD1, CRTC1, CRTC3, CRYM, CSF1R, CSF2RA, CSF3R, CSMD2, CSRNP1, CST3, CST7, CTDSP1, CTSH, CTSW, CTSZ, CTTN, CXCL1, CXCR3, CYP51A1, CYP7B1, CYRIB, CYTH4, CYTIP,
DAPP1, DAZAP2, DCSTAMP, DDIT4, DEFA1, DEFA3, DEFA4, DEGS2, DEPDC1, DHX15, DIAPH1, DIS3L, DLC1, DLGAP5, DNAH3, DNAJA4, DNAJB11, DNAJB12, DNAJC19, DOCK8, DPP3, DROSHA, DUSP5, DUSP6, E2F3,
E2F7, EFHC2, EGR1, EGR2, EGR3, EGR4, EIF4G3, ELANE, ELF4, ELFN1, ENC1, ENTHD1, ENTREP1, EOGT, EPC2, EPS8, EPX, ESPN, ESR2, ETV3, EVPL, EXOG, F12, F13A1, F5,
FAIM, FAM111A, FAM171A1, FASLG, FAXDC2, FBXO6, FCGR2B, FCHSD2, FCN1, FCRLB, FGD2, FGR, FHL2, FMN1, FN3K, FNBP1, FOS, FOSB, FOSL1, FOXM1, FPR1, FRMD4B, FST, FUBP1, FURIN,
FUT4, FXYD6-FXYD2, G2E3, GALNT2, GALNT6, GAREM2, GCA, GCHFR, GCNT1, GCSAML, GGT5, GIPC3, GLT1D1, GNE, GNPNAT1, GP1BA, GP6, GPR132, GPR68, GPRC5C, GPSM2, GRAMD4, GSAP, H1-2, H2AC19,
H2AC6, H2BC11, H2BC21, H2BC5, H3C13, H3C7, HACD4, HBEGF, HCLS1, HIP1, HJURP, HMGB2, HMGN2, HMMR, HNRNPA3, HOOK3, HSD3B7, HSP90AA1, HSP90B1, HSPA4L, HSPA5, HYOU1, ICAM3, ICOSLG, IER3,
IFITM1, IFT122, IGFBP4, IGFL2, IGSF6, IGSF9B, IL10RA, IL17RA, IL18BP, IL1RAP, IL27RA, IL2RB, IL2RG, IL33R, IL4I1, IL4R, IL9R, INF2, ING5, INTS14, INTS7, IPCEF1, IQSEC1, IQSEC3, IRF7,
ISG20L2, ITGA8, ITGAL, ITGAM, ITGAX, ITGB2, ITGB4, IVNS1ABP, JADE1, JAG2, JAML, KANSL3, KAT8, KCNE3, KDM6B, KHDRBS3, KHNYN, KIAA0319L, KIF20A, KIF2C, KIF4A, KIF5B, KIFC3, KIRREL3, KLF10,
KLF2, KNDC1, KRT13, KRT15, KRT79, LAIR1, LAMA5, LAMP2, LANCL2, LCN2, LDHA, LDLRAD3, LDLRAD4, LENG1, LEPROT, LGALS12, LGALS3, LGALS3BP, LGALS9, LGALSL, LLGL2, LMNB1, LMO7, LPAR5, LRIG3,
LRRC25, LRRC8B, LTB, LTBP1, LTF, LY6E, LYPLA1, LYVE1, MAF, MANEAL, MARVELD1, MATK, MBD4, MCL1, MCRS1, MDN1, MED16, MEPCE, MFSD2B, MICALL2, MIDN, MKI67, MLC1, MLST8, MLXIPL,
MMP9, MMRN1, MNDA, MOGAT3, MPO, MPV17L, MPZL3, MRC1, MRC2, MRPL54, MRTO4, MS4A6A, MS4A7, MTSS2, MTURN, MXD1, MYCT1, MYL9, MYLK, MYO15B, N4BP2, NAB2, NAGA, NAIP, NAMPT,
NBEAL2, NCF1, NCF2, NCOA4, NCR3, NCS1, NDC80, NDFIP2, NDNF, NEDD9, NEU4, NFAM1, NFATC1, NFE2L2, NFKB1, NFKB2, NFKBIA, NFKBID, NFKBIZ, NIPAL2, NIPSNAP2, NISCH, NKD1, NKG7, NLRC3,
NLRC5, NLRX1, NMI, NMT1, NMT2, NPC1L1, NR4A1, NR4A2, NR4A3, NR5A2, NRDE2, NTRK1, NTSR1, NUDT14, NUP188, NUP58, OLFM4, OPLAH, ORAI2, OSBPL5, OTOF, P2RX3, P2RY14, P2RY2, P4HA1,
PADI2, PADI4, PARPBP, PARVG, PBK, PCDHA6, PCSK9, PDE2A, PDIA4, PDLIM1, PDLIM7, PDXK, PEAR1, PECAM1, PEPD, PFKFB3, PGA4, PGAP1, PGGT1B, PHACTR1, PHLDA2, PHLDB3, PHYKPL, PISD, PLA2G6,
PLAC8, PLAUR, PLB1, PLK1, PLK4, PLVAP, PMAIP1, PMEPA1, PMF1-BGLAP, POGLUT3, POLE4, PPIF, PPIL2, PPIP5K2, PPP1R11, PPP1R16B, PPP1R1B, PPP1R9B, PPP2R3C, PRDX2, PRICKLE1, PRKX, PRNP, PROKR1, PROS1,
PROSER2, PRPF38A, PRPF38B, PRSS36, PRSS57, PRTN3, PRUNE1, PSMC6, PSTPIP2, PTBP1, PTGDR2, PTGS1, PTGS2, PTK2B, PTP4A3, PTPN6, PTPN7, PTPRA, PTPRC, PTPRCAP, PTPRE, PTPRJ, PYGB, PYROXD1, PYROXD2,
QTGAL, QTRT1, RABGGTA, RABL3, RACGAP1, RAPGEF1, RASAL3, RASGRF1, RASL11B, RAVER1, RBM23, RBM4B, RBM8A, RCBTB2, RET, RETN, RFLNB, RGL4, RGS1, RGS18, RHOB, RIPOR3, RLN3, RMDN1, RNASE2,
RNASET2, RNF125, RNF138, RPN2, RPRD1A, RRM2, RRN3, RUFY1, RYR3, S100A3, S100A9, S100B, S1PR2, S1PR4, SACK1G, SAMD3, SAMHD1, SCML2, SCPEP1, SDE2, SEMA4C, SEPTIN5, SEPTIN8, SERPINB10, SERPINB5,
SERPINE1, SERPINE2, SERTAD1, SETDB1, SF3B3, SFMBT1, SFXN1, SFXN3, SH2D2A, SH3BP1, SH3PXD2A, SH3TC1, SH3TC2, SIRPB2, SIRT1, SLA2, SLC11A1, SLC12A7, SLC1A5, SLC25A20, SLC25A21, SLC25A4, SLC27A3, SLC2A1, SLC2A5,
SLC2A9, SLC39A8, SLC3A2, SLC4A8, SLC6A8, SLC75A1, SLC7A5, SLC8A1, SLCO1B1, SLFN5, SLITRK6, SMIM15, SMIM7, SMYD2, SNCG, SNN, SNX20, SNX6, SOFU1, SOWAHA, SOWAHC, SPAG5, SPNS1, SPNS3, SPRY2,
SPRY4, SRC, SRD5A3, SRGN, SRPRA, SRSF6, ST14, ST20-MTHFS, ST3GAL5, ST8SIA6, STAB1, STAC3, STAM, STARD13, STARD7, STEAP3, STK17B, STX1B, SULF2, SUMF2, SVOPL, SYCE3, SYK, SYNJ2, SYTL1,
SYTL3, SZRD1, TAF9, TAL1, TASL, TATDN1, TBC1D10C, TBC1D5, TBCD, TDG, TDO2, TESMIN, TFCP2, TFR2, TGFBI, TGFBR1, THAP2, TIFAB, TIMELESS, TIMP1, TLR8, TMED1, TMEM117, TMEM140, TMEM144,
TMEM168, TMEM176B, TMEM179, TMEM18, TMEM220, TMEM40, TMEM62, TMEM87A, TMOD1, TMPO, TMX4, TNF, TNFAIP3, TNFRSF10D, TNFRSF18, TNFRSF19, TNFRSF4, TNFSF18, TNIP1, TNS2, TOX, TOX4, TP53I3, TPSB2, TPSD1,
TPSG1, TPX2, TRAF3, TRIM47, TRPM2, TSC22D3, TSPAN9, TTC22, TTC27, TUBA1C, TUBB, TUBB3, TYROBP, UBASH3A, UBASH3B, UBXN10, UHRF1, UNC13D, USP1, USP22, USP34, VARS1, VASP, VHL, VILL,
VNN1, VPS35L, VPS37C, VWA3B, WDR45B, WNT5B, WT1, WWP1, XIRP1, XPO1, XRCC4, YES1, ZBTB1, ZC3H12A, ZFP36, ZFP64, ZKSCAN5, ZMYND11, ZNF185, ZNF384, ZNF395, ZNF641, ZNF655, ZNF683, ZNF761,
ZSCAN29, ZWINT

Study: GSE182181
